COL6A2
Homo sapiens, CM4AI KOLF21J CRISPRi Gene Perturbation Atlas, Harmonizome

Up-regulated genes (218):
ABCA6, ACKR1, ACTR6, ADGRF5, ADRB1, AHSP, AIPL1, ALDH4A1, ALG9, ALLC, ALOX5AP, ANKRD31, APOBEC4, AQP6, ARHGAP5, ARL5C, ARL6IP5, BEST3, C18orf63, C1QTNF1, C9orf152, CADM1, CALB1, CALML6, CAPSL,
CARD9, CARNS1, CASQ2, CCDC116, CCDC187, CCDC70, CCDC9B, CD79A, CDC73, CDKN2B, CELA3A, CEMP1, CEP170B, CFAP157, CFAP97D1, CHAD, CHD1, CHPF, CHST5, CLCNKA, CLEC7A, COQ6, CPHXL, CXCL1, CXCL17,
DBH, DDN, DNAJB13, DNMT3L, EVI2A, EXOC1, EZH1, F2RL3, FCGR2B, FCRLB, FHIP2A, FOXL1, FOXR1, FOXS1, FPR1, GABRD, GADL1, GATA6, GJB3, GJB6, GJD2, GNA15, GPR179, GPR6, H1-5,
HAUS8, HBM, HBZ, HHIPL1, HK3, HMX3, HNF4A, HPR, HSPA6, IGFL2, IGFL3, IL23R, IL36R, ISCA2, ISLR, KASH5, KAZALD1, KCNA6, KIF13B, KLK11, KRT14, KRT15, LAPTM5, LCN1, LCNL1,
LGI1, LHX3, LPCAT1, LRRC52, LRRC63, LRRC71, LRRC8E, LRRN4CL, LTB4R2, LY6H, LY86, MAD1L1, MC5R, MCHR2, MCOLN2, MS4A15, MT2A, MUCL1, MUSK, MYMK, MYO1G, NCAPH, NDP, NDUFB7, NEUROD2,
NFYC, NGB, NHLRC4, NLGN2, NLRP6, NOL8, NOTCH2, NPBWR1, NPHS2, NR2F2, OR1C1, OR1L8, OR2B11, OR51B5, OR52N1, OSGIN1, OTUD6A, PCDHAC2, PGLYRP4, PKDREJ, PLAAT2, PLAT, PLXNB1, POSTN, POTEC,
PPIP5K1, PPP1R16B, PPP1R3G, PROP1, PROX2, PRR18, PRSS36, RAPSN, REG1A, RNF6, RPL36A, RSPH6A, RSPO1, RUFY4, RXFP3, SAMD15, SAMTOR, SAT1, SCAF11, SDR9C7, SETD7, SFI1, SFTA2, SFXN4, SLC10A5,
SLC17A6, SLC1A7, SLC22A11, SLC36A4, SMCO3, SMIM33, SMLR1, SNAP91, SPACA3, SPATA31A6, SPIC, SRD5A2, ST14, ST6GALNAC1, STAG2, TAF9B, TASOR, TEKT2, TERB1, TGM7, THSD7A, TLR8, TM4SF1, TMED3, TMEM212,
TRADD, TSPAN32, TSPAN8, TTLL11, VWA5B2, VXN, WDR53, WNT3A, WNT4, XCL1, XCR1, ZBTB7A, ZDHHC11, ZFP2, ZG16, ZIC3, ZNF217, ZNF703
